# Ranolazine_MIA PaCa-2

Organism: Homo sapiens
Source: Harmonizome dataset Tahoe Therapeutics Tahoe 100M Perturbation Atlas
Set type: drug perturbation
Association: gene-drug perturbation associations by differential expression of gene following drug perturbation
Measurement: gene expression by RNA-seq

Ranolazine perturbation in MIA PaCa-2 cell line (Tahoe Therapeutics)

Increased expression (100):
- TXNRD1 (thioredoxin reductase 1)
- EIF1 (eukaryotic translation initiation factor 1)
- TMSB10 (thymosin beta 10)
- MT2A (metallothionein 2A)
- SLC4A7 (solute carrier family 4 member 7)
- TM4SF1 (transmembrane 4 L six family member 1)
- TMEM41B (transmembrane protein 41B)
- ERRFI1 (ERBB receptor feedback inhibitor 1)
- PTP4A2 (protein tyrosine phosphatase 4A2)
- WWTR1 (WW domain containing transcription regulator 1)
- RAI1 (retinoic acid induced 1)
- MT1X (metallothionein 1X)
- KMT2E (lysine methyltransferase 2E (inactive))
- SPAG9 (sperm associated antigen 9)
- BZW1 (basic leucine zipper and W2 domains 1)
- MINDY2 (MINDY lysine 48 deubiquitinase 2)
- CXCL8 (C-X-C motif chemokine ligand 8)
- RPL23 (ribosomal protein L23)
- UPP1 (uridine phosphorylase 1)
- GPAT3 (glycerol-3-phosphate acyltransferase 3)
- RPS8 (ribosomal protein S8)
- SDK1 (sidekick cell adhesion molecule 1)
- ESYT2 (extended synaptotagmin 2)
- PGK1 (phosphoglycerate kinase 1)
- RPL37A (ribosomal protein L37a)
- ASAP2 (ArfGAP with SH3 domain, ankyrin repeat and PH domain 2)
- RPL35A (ribosomal protein L35a)
- FLNB (filamin B)
- RPS19 (ribosomal protein S19)
- ADARB1 (adenosine deaminase RNA specific B1)
- MT1E (metallothionein 1E)
- CAPRIN2 (caprin family member 2)
- ZEB1 (zinc finger E-box binding homeobox 1)
- SEC24A (SEC24 homolog A, COPII component)
- USP12 (ubiquitin specific peptidase 12)
- MARCHF6 (membrane associated ring-CH-type finger 6)
- GBE1 (1,4-alpha-glucan branching enzyme 1)
- ATP13A3 (ATPase 13A3)
- PYGL (glycogen phosphorylase L)
- EMP1 (epithelial membrane protein 1)
- ATP2B4 (ATPase plasma membrane Ca2+ transporting 4)
- GARS1 (glycyl-tRNA synthetase 1)
- AREG (amphiregulin)
- RPS6KA3 (ribosomal protein S6 kinase A3)
- USP36 (ubiquitin specific peptidase 36)
- PNISR (PNN interacting serine and arginine rich protein)
- KPNA4 (karyopherin subunit alpha 4)
- ANKRD12 (ankyrin repeat domain 12)
- DPYSL2 (dihydropyrimidinase like 2)
- TTC3 (tetratricopeptide repeat domain 3)
- SNX14 (sorting nexin 14)
- GPATCH2L (G-patch domain containing 2 like)
- USP9X (ubiquitin specific peptidase 9 X-linked)
- RASA2 (RAS p21 protein activator 2)
- ST13 (ST13 Hsp70 interacting protein)
- LRRC49 (leucine rich repeat containing 49)
- FMNL2 (formin like 2)
- LOXL2 (lysyl oxidase like 2)
- ARF6 (ARF GTPase 6)
- CSNK1A1 (casein kinase 1 alpha 1)
- RAP2B (RAP2B, member of RAS oncogene family)
- NGLY1 (N-glycanase 1)
- AGTPBP1 (ATP/GTP binding carboxypeptidase 1)
- RB1CC1 (RB1 inducible coiled-coil 1)
- MIS18BP1 (MIS18 binding protein 1)
- RPL17-C18orf32 (RPL17-C18orf32 readthrough)
- JMJD1C (jumonji domain containing 1C)
- BARX2 (BARX homeobox 2)
- RPS21 (ribosomal protein S21)
- SLC38A2 (solute carrier family 38 member 2)
- ALG13 (ALG13 UDP-N-acetylglucosaminyltransferase subunit)
- KDM3A (lysine demethylase 3A)
- PPP2R2A (protein phosphatase 2 regulatory subunit Balpha)
- RPL11 (ribosomal protein L11)
- S100A6 (S100 calcium binding protein A6)
- PRDX1 (peroxiredoxin 1)
- RPS27 (ribosomal protein S27)
- RAB10 (RAB10, member RAS oncogene family)
- ANKRD36 (ankyrin repeat domain 36)
- RPL38 (ribosomal protein L38)
- SLC38A1 (solute carrier family 38 member 1)
- PHLDA1 (pleckstrin homology like domain family A member 1)
- RABGEF1 (RAB guanine nucleotide exchange factor 1)
- GOLT1B (golgi transport 1B)
- WRN (WRN RecQ like helicase)
- RUNX1 (RUNX family transcription factor 1)
- NAMPT (nicotinamide phosphoribosyltransferase)
- EIF2S2 (eukaryotic translation initiation factor 2 subunit beta)
- PUM2 (pumilio RNA binding family member 2)
- ARRDC3 (arrestin domain containing 3)
- CAPN2 (calpain 2)
- POM121C (POM121 transmembrane nucleoporin C)
- RPL36 (ribosomal protein L36)
- HBEGF (heparin binding EGF like growth factor)
- ANGPTL4 (angiopoietin like 4)
- GNA13 (G protein subunit alpha 13)
- GAN (gigaxonin)
- HOOK2 (hook microtubule tethering protein 2)
- NPC1 (NPC intracellular cholesterol transporter 1)
- SLCO1B3 (solute carrier organic anion transporter family member 1B3)

Decreased expression (100):
HSP90AB1 HSP90AA1 VIM SEMA3A EIF2AK2 CD44 STAT1 PSD3 TXNIP CADM2 PARP14 POTEF DPYD SERPINA3 TP63 EEF2 YBX1 ADGRG6 ENO1 SRGAP1 RNF213 PABPC1 SERPINE1 DDX60L HNRNPA2B1
DLG1 SEMA3C TOP2A ADAR IFIT2 APP RIGI SP100 NUCKS1 EXOC4 XPO1 GCLM CFAP299 PTPRF FTH1 IFIH1 HSPA5 ZDHHC14 HSPA9 IFIT3 IL1RAPL1 PTMA ZNF217 NFAT5 CALR
PLK2 COL5A2 IFI6 HSP90B1 CDK6 TSC22D1 IMMP2L CSDE1 CENPF SYNE2 EHBP1 GPRC5A ALDH7A1 PHLDB2 ATF7IP TAPBP WARS1 KMT2A HMGA1 PODXL TIMP2 PNPT1 OAS2 LRPPRC MAP4
TANC2 SMC4 CALM2 PFN1 SCD DEK H1-0 ECE1 FAM120A EFNA5 TPI1 TPM3 NFKBIA SMYD3 IFITM1 B2M SDC4 TTC28 HLA-B SMCHD1 CANX ASPH VDAC1 SYT1 PRKDC
